# CPC006 SNGM 6H-carbamazepine-96.0

Organism: Homo sapiens
Source: Enrichr library LINCS L1000 Chem Pert
Set type: genes differentially expressed after treatment with a drug or compound
Resource: https://clue.io/

Up-regulated or higher (67):
LOC440434, DTNA, PPIA, NR3C1, NPRL3, NTRK2, FZD2, ATP6V1C1, PRDM4, STK38, CST6, BNIP3, CXCL2, TBC1D1, CEBPZ, CMAS, PRR14, SOS2, TBX10, KLF9, CD3G, DNAI2, COLQ, NRXN2, OR2W1,
LILRB3, ALDOC, MLNR, ABI2, COLGALT2, DNTTIP2, MBNL1, AAK1, EIF4B, ASB4, OGT, DNM1L, HAVCR1, ZKSCAN5, NR4A2, IGHM, PTMA, HYAL4, TAOK2, RETSAT, CD4, LGR4, ITGA8, TM6SF1, NR0B2,
CNOT7, CTSE, KIF3C, NR0B1, SFRP1, DNMT1, PNLIPRP2, ACSF2, KIF22, ALMS1, PATJ, UGDH, KIF3B, KLK8, KLHL35, CUL9, SEC63

Down-regulated or lower (79):
- ADAMTS9 (ADAM metallopeptidase with thrombospondin type 1 motif 9)
- ADAR (adenosine deaminase RNA specific)
- ADRB2 (adrenoceptor beta 2)
- AOAH (acyloxyacyl hydrolase)
- ARNT2 (aryl hydrocarbon receptor nuclear translocator 2)
- ASIC2 (acid sensing ion channel subunit 2)
- ASS1 (argininosuccinate synthase 1)
- ATP6V1D (ATPase H+ transporting V1 subunit D)
- ATRX (ATRX chromatin remodeler)
- BAX (BCL2 associated X, apoptosis regulator)
- BCAT2 (branched chain amino acid transaminase 2)
- BLVRA (biliverdin reductase A)
- BRCA2 (BRCA2 DNA repair associated)
- BTC (betacellulin)
- BTN2A3P (butyrophilin subfamily 2 member A3, pseudogene)
- CACNB1 (calcium voltage-gated channel auxiliary subunit beta 1)
- CACTIN (cactin, spliceosome C complex subunit)
- CALM1 (calmodulin 1)
- CAPN10 (calpain 10)
- CAV2 (caveolin 2)
- CCDC85C (coiled-coil domain containing 85C)
- CCL18 (C-C motif chemokine ligand 18)
- CCL5 (C-C motif chemokine ligand 5)
- CD86 (CD86 molecule)
- CDHR1 (cadherin related family member 1)
- CDK1 (cyclin dependent kinase 1)
- CDK10 (cyclin dependent kinase 10)
- CEP83 (centrosomal protein 83)
- CLUL1 (clusterin like 1)
- CPNE6 (copine 6)
- CSGALNACT2 (chondroitin sulfate N-acetylgalactosaminyltransferase 2)
- CTNNAL1 (catenin alpha like 1)
- DENR (density regulated re-initiation and release factor)
- DYRK2 (dual specificity tyrosine phosphorylation regulated kinase 2)
- ECEL1 (endothelin converting enzyme like 1)
- EFCAB11 (EF-hand calcium binding domain 11)
- EHMT1 (euchromatic histone lysine methyltransferase 1)
- EIF2B3 (eukaryotic translation initiation factor 2B subunit gamma)
- EPAS1 (endothelial PAS domain protein 1)
- ESRRA (estrogen related receptor alpha)
- ETS2 (ETS proto-oncogene 2, transcription factor)
- FAM184A (family with sequence similarity 184 member A)
- FN1 (fibronectin 1)
- GFRA3 (GDNF family receptor alpha 3)
- GNA11 (G protein subunit alpha 11)
- GP2 (glycoprotein 2)
- HCN2 (hyperpolarization activated cyclic nucleotide gated potassium and sodium channel 2)
- HDAC6 (histone deacetylase 6)
- HFE (homeostatic iron regulator)
- HLA-DMA (major histocompatibility complex, class II, DM alpha)
- IGFBP1 (insulin like growth factor binding protein 1)
- LBP (lipopolysaccharide binding protein)
- MIF (macrophage migration inhibitory factor)
- PATZ1 (POZ/BTB and AT hook containing zinc finger 1)
- PLEKHM1 (pleckstrin homology and RUN domain containing M1)
- PLXNA1 (plexin A1)
- PRKCD (protein kinase C delta)
- SBSPON (somatomedin B and thrombospondin type 1 domain containing)
- SLC22A1 (solute carrier family 22 member 1)
- SLC25A16 (solute carrier family 25 member 16)
- SLC37A4 (solute carrier family 37 member 4)
- SMARCA4 (SWI/SNF related BAF chromatin remodeling complex subunit ATPase 4)
- SPP1 (secreted phosphoprotein 1)
- SSTR3 (somatostatin receptor 3)
- STAT1 (signal transducer and activator of transcription 1)
- SUGCT (succinyl-CoA:glutarate-CoA transferase)
- TATDN2 (TatD DNase domain containing 2)
- TIMCC (TIM double twin CX3C motif chaperone)
- TOR1A (torsin family 1 member A)
- ZMIZ1 (zinc finger MIZ-type containing 1)
- ZNF783 (zinc finger protein 783)
- ZNF79 (zinc finger protein 79)
- ZNF862 (zinc finger protein 862)
- ZNHIT2 (zinc finger HIT-type containing 2)
- ZNHIT6 (zinc finger HIT-type containing 6)
- ZSCAN12 (zinc finger and SCAN domain containing 12)
- ZSCAN16 (zinc finger and SCAN domain containing 16)
- ZYX (zyxin)
- ZZEF1 (zinc finger ZZ-type and EF-hand domain containing 1)
